# hydralazine

Organism: Homo sapiens
Source: DSigDB
Evidence: expression signature from Connectivity Map microarrays

Down in PC3 cells (1):
LINC00273
